# BRD-K70511574_sunitinib_HEPG2_24_h_3.33_um

Organism: Homo sapiens
Source: Harmonizome dataset LINCS L1000 CMAP Signatures of Differentially Expressed Genes for Small Molecules
Set type: small molecule perturbation
Association: gene-small molecule associations by differential expression of gene following small molecule perturbation
Measurement: gene expression by L1000 assay

Increased expression (69):
GRB10, TPBG, TEX10, CLGN, MYO6, CDKN1C, BMI1, COL4A5, MICALL1, FGF13, CDK17, PRKAR2B, PDZK1IP1, DNAJC12, ISG15, LAPTM4B, MAP1B, DST, FOLR1, PNMA8A, PODXL, H2BC4, H2BC6, CXCL8, YTHDF1,
CAVIN2, SMAD3, ICAM2, PLK2, PLAC8, POSTN, POLR1D, ZMAT3, TNIK, LY75, CCN1, TFF1, RNASE1, BAG3, H2BC5, 1060P11.3, H1-2, TSPAN13, H2BC12L, PIK3R1, ANXA3, MAN1C1, H2BC8, IER5, COCH,
H2BC9, DLC1, PRR7, SERPINB6, H2BC12, H2BC7, GPM6A, NPY1R, DBN1, FOSL1, MMP7, HOMER1, KIF20A, DCLK1, SOX4, ISG20, APOD, H2AC6, CRY1

Decreased expression (83):
CYP4F3, COL1A2, ACSL4, THBS2, VCAM1, NUSAP1, PLCXD1, IL1R2, LGALS3, TFAP2A, NDRG1, SRD5A1, MARCHF6, TMPO, WNT5A, BGN, IL1R1, PPP1R3C, ANXA1, IPO13, E2F2, ZWINT, DMD, CDK1, SNX7,
INSIG1, PECR, CSTA, NOTCH3, SCGB2A1, PSPH, MMP2, UBE2C, SLPI, MAPT, S100A8, ARG1, DPP4, TENT4A, C3AR1, COL6A3, SDC4, XBP1, CXCL10, CDC5L, PAIP1, TM9SF3, MAL, ZNF395, EMX2,
KIF11, TOPBP1, CA12, TMEM176B, PDGFRL, RRM2, H1-0, THY1, AK4, PCOLCE2, DSP, CFH, MKNK1, TMEM176A, RNASE4, HK2, HMGA2, CD24, MET, CHEK2, CXCL9, VEGFA, PAH, GJA1, CEBPA,
CPE, SYNE3, COL3A1, FST, HLA-DQA1, CISH, TOP2A, NID2
